Organism: Homo sapiens
Source: KnockTF
Method: differential expression after knockdown or knockout of a transcription factor or cofactor; direction is not given

Most changed genes, in the source's order (500):
MIA, MYO1H, ADAMTS10, LIF, ITGA3, CD4, PLD4, ITGAL, SLC22A13, ARSD, SASH3, ZIC1, KCND2, ANK2, DISP1, FAM153A, RPH3A, SERF1A, CATSPERE, H2AC12, MGLL, HTRA3, PDE4D, ACP3, ASB5,
LCN12, TG, SPOCK1, MN1, MASP1, SLC6A4, UBASH3B, GOLGA7B, TACC2, ZNF470, LOC440028, PCDHGB5, TMEM184A, SULT1C4, VCAN, HOMER2, MMEL1, KLHL10, GRAMD2A, H1-0, BDH1, CRIP1, C1orf21, SLCO6A1, C17orf107,
CHRM3, DAGLA, MYOF, FRAS1, AFAP1L1, NEU4, MYLK2, PPP4R4, PALLD, MMRN1, CLEC18C, COL9A1, ZNHIT2, JAML, HES2, SLC16A6, LRFN3, GATA5, SLC5A2, ARHGAP10, ZNF843, TRIM73, UTS2, TEKT2, NECAB1,
GCNT3, ZPLD1, BACE2, CACNA1H, LOC100240735, H2AC15, CKAP4, CNN3, CALML6, RASGRF1, MIP, CPM, EVPL, CYP2E1, TBC1D3C, CD7, ZNF793, MUC20, TTC23L, IGSF9B, IL11, MMP9, CRYBG1, DSC1, DUOXA1,
RNASE6, GPR4, THSD4, SBSN, TOX, CD302, LY6G6F, RAB43, GHRL, FBLIM1, ADAM18, FER1L4, CD79B, SLC25A27, CITED4, TIE1, MAP3K13, SLC4A9, KIF17, GDF1, DPYSL4, CACNB4, FZD9, CATSPERB, CLEC18A,
CHST5, ETNK2, NECTIN1, RIC3, FREY1, RIPK3, TULP2, C1QTNF12, COL20A1, BMP2, PDE6A, TRPM1, ZMYND15, FBN3, SUSD4, PLEKHA6, XIRP2, EXD1, PXT1, KCNH8, SBK1, KIF19, NOXA1, H2AC19, NGEF,
PRR7, LRP2, MEIS3, FCER1A, DISP2, CDC42EP5, BAIAP2L2, RNASE10, WWC1, CYP4F3, MMP23B, KRT222, LOC100294362, FBXO43, PURG, SLC26A1, DSC3, XCL1, CD200R1, SLC23A1, GPR156, IL17REL, AFAP1, SYCE1L, SLC2A10,
ZNF628, CA14, RAB15, CXCL10, ADAT3, ABCC11, LARGE1, GATA6, PDE1C, C16orf86, CCDC85B, DNAI1, SLC4A8, TBC1D16, TTC39C, PRSS36, AS3MT, CASKIN1, SNORA22, OMP, H2AC16, SCAND1, CACNA1G, ABCC2, ADCY2,
DSP, ABLIM1, KLF12, PTPRE, MMP13, HTR7, HMGA2, DPYSL5, ACTC1, NLRP4, SGCB, LRFN5, TMEM63C, SLFNL1, PHETA2, LINC02908, SRPK3, SLC38A3, S100A5, KIAA1671, COL4A6, MT1H, LOC338963, POU5F2, XAGE5,
ABCA6, SSH3, S100A2, CACNA2D4, TMEM88, PDGFRB, PLPP5, GUCY1B2, SCUBE2, ETV2, FSTL4, MOGAT3, CPN1, CNGA4, HSPB7, LCK, ZNF362, STIMATE-MUSTN1, TSSK6, ITGA6, PLEKHB1, SLAMF7, TUBA3D, GBP1, FGF23,
KRT36, RFTN1, EPHA2, CLVS2, FSIP1, HSPB8, SVOPL, RBM44, TMEM92, DMKN, RPH3AL, DBIL5P, PGM1, HSPA12A, DTX4, GAL3ST1, RUNX3, DRD4, SLC26A8, RASGRF2, COL5A1, DPYD, SYN2, PPP1R3F, CHRD,
FZD3, CLIP4, NECTIN4, MPZL2, ME3, FREM1, MOBP, SERINC4, SPATA8, PRR22, SATB1, TNFRSF9, PITX3, PIK3C2B, PRKN, NMB, TBC1D3B, CIMAP1D, NKD2, MSMB, GPC1, SLC22A17, DSG1, APBB1, ZNF296,
ARHGEF5, LAMB4, NRP1, LIM2, HLF, DPYSL3, IGFBP5, WDFY4, THAP10, CHIT1, ERMN, GCM1, DUSP6, ITPKB, ZNF837, IFIT5, ADAMTS13, CTLA4, IRS1, OR2A20P, KSR2, CSPG4, LOC100128398, RIMKLA, B3GNT3,
GREM2, MYH6, SERPINB2, FOXD4L5, PRAG1, RHPN1, TLCD3B, GBP4, COL4A2, LRRC24, PI16, AMH, ATP10D, CPA2, MYRIP, HMX3, HPN, SLC5A11, HAPLN2, CCDC81, ELFN1, ADCK5, ZNF653, NEDD9, PPL,
PRAM1, SPARCL1, RBMS1, GDPD4, ATL1, MYT1, HGD, PRDM11, THPO, WFDC3, STRA6, CXCL1, MAP1LC3A, GRID1, MX1, DGKI, NKX3-1, XIRP1, CAMK1D, SNHG28, ZFP2, PDF, INHA, GRIN3B, DUOX1,
CT47B1, PARP15, ZNF474, FES, COL18A1, RTN4R, SPATA2L, CALCR, COL6A1, SOX13, EXTL1, ALB, MYO1A, BTNL3, NKPD1, PDE6G, ERC2, CATSPERG, CCDC154, MYBPHL, MPP2, NLRC5, BHLHA15, KCNK6, SLC25A34,
ABCC6P1, GZMM, SSX4B, ZDHHC12, NDOR1, SLC1A7, CLDN9, CLUL1, SNORA17B, NPDC1, GADD45G, OPLAH, ULK2, CD274, ADPRHL1, MGAM, TEKT5, TAS1R1, TMEM125, PHLDB3, CIDEB, FAM131C, ZNF385B, NEURL2, TMEM54,
HAL, MYL7, GNLY, MDH1B, GPR84, NPHP1, GAS2, TMEM86A, LGI2, PSD3, ITGB2, CXorf58, PCP2, SIVA1, BOLA1, CGN, DSCR9, C9orf163, NOS3, LIME1, PARP10, FBXO24, SPACA9, NKAIN1, CLCN4,
ELMO3, TMTC2, SEMA3C, OSCP1, CIMIP2B, H3C13, KLRC4, RIN3, SARDH, DUSP15, VASN, MZB1, ALS2CL, BMF, HBA1, ITGB4, LOC728752, SNORA24, NDUFS7, PLIN4, CD3E, NPAS1, CDT1, CLCNKA, LGI4,
RHBDL1, TNFAIP6, CTSE, MGC16275, DCN, AFP, CEACAM21, LXN, LRRC43, SPSB1, MZT2A, CFB, CHD5, NLRX1, CARD9, C1orf159, ZNF425, MBLAC1, MXRA8, TEDC1, HS3ST3A1, CES3, LMTK3, TTC22, CLCA1

Perturbed factor: SRSF9 (DataSet_02_134)
